Set: CRCGN016_MCF10A.TP53.M_24H:H16
Species: Homo sapiens
Database: Harmonizome dataset Carcinogenome Chemical Perturbation Carcinogenicity Signatures
Description: tert-butylhydroquinone 100.97 um perturbation at 24 h in MCF10A.TP53.M (Carcinogenome)
Set type: small molecule perturbation
Association: gene-small molecule perturbation associations by differential expression of gene following small molecule perturbation
Measurement: gene expression by L1000 assay

Increased expression (29):
TXNRD1 HMOX1 GCLM TSKU CTSL NQO1 CETN3 CBR1 MAP7 UGDH CBR3 GCLC SQSTM1 STAT3 GLRX MLLT11 HBA1 ASF1A CDK5RAP2 FAH PFN2 SLC7A11 PIR AKR1C3 ALDH3A1
GSR KEAP1 PSMA3 BAG2

Decreased expression (19):
- KRT14 (keratin 14)
- NLRP4 (NLR family pyrin domain containing 4)
- TUBB6 (tubulin beta 6 class V)
- DYNLT3 (dynein light chain Tctex-type 3)
- CTNND1 (catenin delta 1)
- WASHC4 (WASH complex subunit 4)
- G3BP1 (G3BP stress granule assembly factor 1)
- NSDHL (NAD(P) dependent 3-beta-hydroxysteroid dehydrogenase NSDHL)
- MT1X (metallothionein 1X)
- SMC1A (structural maintenance of chromosomes 1A)
- CD79B (CD79b molecule)
- PNMA8A (PNMA family member 8A)
- ARMCX1 (armadillo repeat containing X-linked 1)
- FAT2 (FAT atypical cadherin 2)
- EPS8L1 (EPS8 signaling adaptor L1)
- TRAPPC6A (trafficking protein particle complex subunit 6A)
- EXT1 (exostosin glycosyltransferase 1)
- CHST8 (carbohydrate sulfotransferase 8)
- BASP1 (brain abundant membrane attached signal protein 1)
